Set: BRD-K44432556_-666_MCF7_24.0_h_10.0_um
Species: Homo sapiens
Database: Harmonizome dataset LINCS L1000 CMAP Signatures of Differentially Expressed Genes for Small Molecules
Set type: small molecule perturbation
Association: gene-small molecule associations by differential expression of gene following small molecule perturbation
Measurement: gene expression by L1000 assay

Increased expression (171):
1060P11.3 ACKR3 ADM AK4 ALAS2 ALDOA ALDOC ANGPTL4 ANXA3 AP3S1 AREG ASNS ATF3 ATF4 ATP1B1 BASP1 BHLHE40 BNIP3 BNIP3L BTG1 CADM1 CAMK2N1 CARS1 CBS CCNG2
CD24 CDKN1A CEACAM6 CEACAM7 CERS6 COL11A1 COMP COXFA4L2 CPE CTH CXCL8 DARS1 DDB2 DDIT4 DEFA4 DNAJB2 DUSP1 DUSP3 DUSP4 EGLN3 EIF4EBP1 ELL2 ENO2 EPAS1 ERO1A
FAM13A FAM162A FEZ1 FN1 GADD45A GATA6 GBE1 GDF15 GOLGA8A GOLGA8B GPI GPNMB GPR87 GSN H2AC6 HILPDA HK2 HMOX1 IFI27 IGFBP3 IGFBP5 IGHD INHBA INSIG2 INSR
KCNK3 KDM3A KDM5B KLF4 KLF6 KLHL24 KRT7 LAMB3 LCN2 LOX LOXL2 MAP1LC3B MARCKS MFAP5 MME MMP12 MXI1 NCF2 NCF4 NDRG1 NRN1 NUPR1 OGA OLFM4 OPTN
P4HA1 P4HA2 PCP4 PDK1 PERP PFKP PGK1 PHGDH PHLDA3 PKM PLIN2 PLOD2 PPFIA4 PSAT1 RGS1 RIOK3 RND3 RNMT RPS27L S100A4 S100P SARS1 SAT1 SCARB1 SCD
SCG5 SEL1L3 SERINC3 SESN1 SIK1 SKAP2 SLC16A1 SLC16A3 SLC2A1 SLC2A3 SLC2A5 SLC6A8 SLC75A1 SLC7A1 SLC7A11 SNAI2 SOX9 SPAG4 SPINT1 STC1 STC2 TARS1 TAX1BP1 TF TGFA
TGFBI TIGAR TIMP3 TMCC1 TMEM45A TMEM47 TNFRSF10B TNIP1 TNS1 TRIM29 TSC22D3 TUFT1 TXNRD1 VEGFA WSB1 XIST YEATS2 YPEL5 ZMAT3 ZMYM2 ZNF91

Decreased expression (183):
TGFBR2 ASPM MCUB PALMD TDP1 ATAD2 CENPM STMN1 COL3A1 GINS2 MCM4 ANP32A NHERF1 POLE2 PTGDS CENPA MGP HPGD MCM2 ESR1 LIG1 POLR3K ESPL1 TPX2 METRN
CLEC11A SLC25A10 MRPS34 FANCI ALDH1A2 TSPAN4 CFI SHCBP1 SRSF6 ASRGL1 KIF20A DCTPP1 MEGF9 SPDEF SLC29A1 CEP55 RNASEH2A BUB1 POLE3 NEK2 OLFM1 PTTG1 KIF22 SKP2 CYC1
PIMREG HMGB2 RRM1 PRC1 CENPF CDC25A NCAPH UBE2S KIF23 NXT1 EML3 PPIH DBF4 RFC5 KIF11 ELOVL6 H4C3 CENPN UBE2C TMT1A MRPS12 DSCC1 CDCA8 CDKN2C CDC20
SMC4 TOP2A TIMELESS ECI2 CCNA2 LSM4 GTSE1 SMC2 GALNT6 EXOSC4 FEN1 HJURP F12 RRM2 PBK PCLAF CDC25B FANCG SPC25 PRSS23 KIF2C KIF18B MRPL12 TTK MAD2L1
CLU BDH1 STRA13 HMMR NPY1R MKI67 ANTKMT TACC3 DEPDC1 HOXC6 PSMG1 NCAPG2 EIF5A RAMP1 CDC42EP4 CCNB2 TMPO NR2F2 CDT1 FJX1 DTL ICMT CDK1 NEIL3 H2AX
PTCH1 ASF1B NFIB NHP2 MCM7 CDCA3 DLGAP5 AURKA ABCA3 KIF4A CDKN3 POLD1 PAFAH1B3 CHEK2 GINS1 IGFBP4 RACGAP1 JADE2 ADISSP LMNB1 FOXM1 CXCL14 PLAAT4 PRIM1 MCM10
CENPU CDC6 KIF15 RPA3 MSH6 CKS1B CCNF RFC3 MELK NOP56 UNG DPYD CXCL12 PLK1 TMEM109 GUCY1A1 FBP1 MCAM TRIP13 ZWINT KPNA2 KIF14 BIRC5 AMDHD2 ECT2
TK1 SNRNP25 TROAP PCNA SPDL1 ARL6IP1 CKS2 DTYMK
